PACSIN3
Homo sapiens, CM4AI KOLF21J CRISPRi Gene Perturbation Atlas, Harmonizome

Up-regulated genes (232):
LCN2 MUC7 CFHR3 OR52E5 GLYAT CFHR5 MEFV AIF1 GTSF1 IGFL3 ERFE STMN3 SCN10A MCIDAS XCR1 RSPO3 CD27 ZNF703 RTKN2 ODAD2 CLDN16 PLA2G12B HTRA4 GML OR3A2
C14orf132 WFDC12 IGSF3 SPINT3 ABCC12 TREML1 OR8A1 LPGAT1 MUC6 HELT RNF135 CCDC185 CELA1 DCP2 SYMPK MAL FAM167A RAG1 SH2D6 UBAC2 NKX6-3 GOLGA8M CERKL DAB1 RAB44
NFASC GPR17 PCDHA1 PRG4 MYL3 NAV2 PITX3 GRAPL ACSBG2 CMTM5 SCRT2 RBP4 OR10G3 CCN6 DNAJC14 STARD5 NDST4 MAN2B2 OR2J1 KLRK1 GPT OOSP3 IRX5 PTH NUTM2F
CDC42SE1 MAPK11 C6orf163 TRIM29 FAM9B TCTA CDC123 PQBP1 TOR1A FOXI2 ALG11 LMOD3 OR51B5 ACP6 PSMC5 GNPTAB GPR162 TCP11 TSPAN8 LIPJ TMEM82 PLA2G4E CLYBL HAPLN4 CD34
ITGB1BP2 SYT5 S100G ABCG5 NBN PRR15L MAOB CD68 GADL1 SUCLG1 PRSS33 PMEPA1 TNS4 ADGRG7 PAX3 CLEC2A NPHS2 EDN1 TADA1 KCNS1 RGS4 C1orf226 WDR64 NDUFB6 FXYD2
BTBD6 DLEU7 ARRB2 IVD SLC1A7 MZB1 OXGR1 MEIOC ZC3H11B OR2T8 ASB12 IL5RA FRAS1 PRR35 KLLN SLC34A3 ACP7 ZIC4 BARX2 BTBD16 NFATC2 LPO DLK2 SHCBP1L GPR50
CNR2 SHLD2 GP5 TMEM72 TEX101 SGPP2 EIF2B4 ZNF555 PATE4 TRIM77 TAS2R43 DNAH12 FOXN3 LY96 IL1R2 CLEC4E PXMP4 OCM DNAJB13 DPP3 RRAD SERPIND1 LRRC37B IL12B CHMP1B
LOC102723971 M6PR LILRB3 SP100 FYB1 ASNS MBOAT4 HSF4 SLC6A17 MRE11 MYT1 FOXN2 KLRF1 PRPH TRIM16 SMIM30 MIP MCEMP1 TCF21 PLAAT2 ADAM20 IPCEF1 TSNAXIP1 AKAP10 LY6G5C
IBSP SELPLG ANKS4B NIM1K TEX26 BPIFA2 CXCL16 WFDC6 CCDC83 SLC5A7 ACKR1 CBLN3 MAP2K3 DDX53 LOC114841035 ETFRF1 NBPF15 B3GALT2 C1orf53 KCNA5 PDE8A HEATR9 NR5A1 CATIP CLIC2
NCR3 MEGF6 PKD1L1 OTUD6A TSSK4 SCRN3 MTBP
